# CPC006 RKO 6H-dorsomorphin dihydrochloride-10.0

Organism: Homo sapiens
Source: Enrichr library LINCS L1000 Chem Pert
Set type: genes differentially expressed after treatment with a drug or compound
Resource: https://clue.io/

Up-regulated or higher (86):
- ACAA2 (acetyl-CoA acyltransferase 2)
- ADRA2A (adrenoceptor alpha 2A)
- ADRA2B (adrenoceptor alpha 2B)
- AGER (advanced glycosylation end-product specific receptor)
- AGR2 (anterior gradient 2, protein disulphide isomerase family member)
- ALOX5AP (arachidonate 5-lipoxygenase activating protein)
- ARHGEF16 (Rho guanine nucleotide exchange factor 16)
- ATOSB (atos homolog B)
- ATP2B1 (ATPase plasma membrane Ca2+ transporting 1)
- ATP2B3 (ATPase plasma membrane Ca2+ transporting 3)
- ATP5F1D (ATP synthase F1 subunit delta)
- BTD (biotinidase)
- CAD (carbamoyl-phosphate synthetase 2, aspartate transcarbamylase, and dihydroorotase)
- CAPN10 (calpain 10)
- CCKAR (cholecystokinin A receptor)
- CEP68 (centrosomal protein 68)
- CFLAR (CASP8 and FADD like apoptosis regulator)
- CHD8 (chromodomain helicase DNA binding protein 8)
- CILP (cartilage intermediate layer protein)
- CLOCK (clock circadian regulator)
- CLU (clusterin)
- COCH (cochlin)
- CRAT (carnitine O-acetyltransferase)
- DCAF11 (DDB1 and CUL4 associated factor 11)
- DDB1 (damage specific DNA binding protein 1)
- DTNA (dystrobrevin alpha)
- DYNC1LI2 (dynein cytoplasmic 1 light intermediate chain 2)
- EPS15 (epidermal growth factor receptor pathway substrate 15)
- GJB3 (gap junction protein beta 3)
- GPALPP1 (GPALPP motifs containing 1)
- HAVCR1 (hepatitis A virus cellular receptor 1)
- HAX1 (HCLS1 associated protein X-1)
- HNRNPA3 (heterogeneous nuclear ribonucleoprotein A3)
- HUNK (hormonally up-regulated Neu-associated kinase)
- HUS1 (HUS1 checkpoint clamp component)
- IFNAR1 (interferon alpha and beta receptor subunit 1)
- IGFBP1 (insulin like growth factor binding protein 1)
- IGHM (immunoglobulin heavy constant mu)
- IGHMBP2 (immunoglobulin mu DNA binding protein 2)
- IL16 (interleukin 16)
- ITCH (itchy E3 ubiquitin protein ligase)
- ITGA2 (integrin subunit alpha 2)
- JUN (Jun proto-oncogene, AP-1 transcription factor subunit)
- KCND3 (potassium voltage-gated channel subfamily D member 3)
- KIF15 (kinesin family member 15)
- KLHL26 (kelch like family member 26)
- KRIT1 (KRIT1 ankyrin repeat containing)
- KRT10 (keratin 10)
- KRT19P2 (keratin 19 pseudogene 2)
- LAGE3 (L antigen family member 3)
- LAMP2 (lysosome associated membrane protein 2)
- LHCGR (luteinizing hormone/choriogonadotropin receptor)
- LMF2 (lipase maturation factor 2)
- MIA2 (MIA SH3 domain ER export factor 2)
- NABP1 (nucleic acid binding protein 1)
- NOX4 (NADPH oxidase 4)
- NPAS2 (neuronal PAS domain protein 2)
- NPHS1 (NPHS1 adhesion molecule, nephrin)
- NR0B2 (nuclear receptor subfamily 0 group B member 2)
- NRP1 (neuropilin 1)
- OGFRL1 (opioid growth factor receptor like 1)
- OPRPN (opiorphin prepropeptide)
- PAFAH2 (platelet activating factor acetylhydrolase 2)
- PDE4DIP (phosphodiesterase 4D interacting protein)
- PEBP1 (phosphatidylethanolamine binding protein 1)
- PGGT1B (protein geranylgeranyltransferase type I subunit beta)
- PHKG2 (phosphorylase kinase catalytic subunit gamma 2)
- PIGF (phosphatidylinositol glycan anchor biosynthesis class F)
- PPFIBP2 (PPFIB scaffold protein 2)
- PPIA (peptidylprolyl isomerase A)
- PPP6R1 (protein phosphatase 6 regulatory subunit 1)
- PSMD10 (proteasome 26S subunit, non-ATPase 10)
- RAB11FIP2 (RAB11 family interacting protein 2)
- RTN3 (reticulon 3)
- SERPINA6 (serpin family A member 6)
- SHTN1 (shootin 1)
- TBC1D1 (TBC1 domain family member 1)
- TBX2 (T-box transcription factor 2)
- TCF12 (transcription factor 12)
- TM9SF1 (transmembrane 9 superfamily member 1)
- UTP25 (UTP25 small subunit processome component)
- WASHC3 (WASH complex subunit 3)
- WFDC8 (WAP four-disulfide core domain 8)
- YIPF1 (Yip1 domain family member 1)
- ZBTB24 (zinc finger and BTB domain containing 24)
- ZNF83 (zinc finger protein 83)

Down-regulated or lower (85):
- FASTKD5 (FASTK mitochondrial RNA regulator 5)
- MYDGF (myeloid derived growth factor)
- CD47 (CD47 molecule)
- EIF1AX (eukaryotic translation initiation factor 1A X-linked)
- CEACAM5 (CEA cell adhesion molecule 5)
- CLP1 (cleavage factor polyribonucleotide kinase subunit 1)
- ASH1L (ASH1 like histone lysine methyltransferase)
- HNRNPU (heterogeneous nuclear ribonucleoprotein U)
- SLC25A16 (solute carrier family 25 member 16)
- ZMYM2 (zinc finger MYM-type containing 2)
- CYTH4 (cytohesin 4)
- HLTF (helicase like transcription factor)
- GRIN1 (glutamate ionotropic receptor NMDA type subunit 1)
- CIB2 (calcium and integrin binding family member 2)
- HSPH1 (heat shock protein family H (Hsp110) member 1)
- CREBL2 (cAMP responsive element binding protein like 2)
- CAMKK2 (calcium/calmodulin dependent protein kinase kinase 2)
- DYNC2LI1 (dynein cytoplasmic 2 light intermediate chain 1)
- ELK1 (ETS transcription factor ELK1)
- HOOK1 (hook microtubule tethering protein 1)
- ASF1B (anti-silencing function 1B histone chaperone)
- AMOT (angiomotin)
- ARHGAP15 (Rho GTPase activating protein 15)
- DNAJC4 (DnaJ heat shock protein family (Hsp40) member C4)
- APOC4 (apolipoprotein C4)
- CAPRIN2 (caprin family member 2)
- PLPP1 (phospholipid phosphatase 1)
- CEP83 (centrosomal protein 83)
- EGFR (epidermal growth factor receptor)
- DMAC2L (distal membrane arm assembly component 2 like)
- JMJD6 (jumonji domain containing 6, arginine demethylase and lysine hydroxylase)
- CLIC4 (CLIC family member 4)
- GGA1 (golgi associated, gamma adaptin ear containing, ARF binding protein 1)
- CHIC2 (cysteine rich hydrophobic domain 2)
- CADM4 (cell adhesion molecule 4)
- AKR1C1 (aldo-keto reductase family 1 member C1)
- CHRNG (cholinergic receptor nicotinic gamma subunit)
- GAR1 (GAR1 ribonucleoprotein)
- CDK6 (cyclin dependent kinase 6)
- CNOT4 (CCR4-NOT transcription complex subunit 4)
- EFCAB11 (EF-hand calcium binding domain 11)
- FFAR2 (free fatty acid receptor 2)
- CDC45 (cell division cycle 45)
- RARB (retinoic acid receptor beta)
- AAK1 (AP2 associated kinase 1)
- PSME2 (proteasome activator subunit 2)
- TLE1 (TLE family member 1, transcriptional corepressor)
- ELAVL1 (ELAV like RNA binding protein 1)
- CCNH (cyclin H)
- BRCA2 (BRCA2 DNA repair associated)
- STX1A (syntaxin 1A)
- COPS8 (COP9 signalosome subunit 8)
- MISP (mitotic spindle positioning)
- NR2C2 (nuclear receptor subfamily 2 group C member 2)
- EVA1B (eva-1 homolog B)
- TIMM9 (translocase of inner mitochondrial membrane 9)
- BIRC5 (baculoviral IAP repeat containing 5)
- SLC5A6 (solute carrier family 5 member 6)
- ARMH3 (armadillo like helical domain containing 3)
- RAB27A (RAB27A, member RAS oncogene family)
- BABAM2 (BRISC and BRCA1 A complex member 2)
- DNAH3 (dynein axonemal heavy chain 3)
- CDC16 (cell division cycle 16)
- PSMA7 (proteasome 20S subunit alpha 7)
- EPAS1 (endothelial PAS domain protein 1)
- ABCA2 (ATP binding cassette subfamily A member 2)
- DHRS2 (dehydrogenase/reductase 2)
- ADGRB3 (adhesion G protein-coupled receptor B3)
- ASGR2 (asialoglycoprotein receptor 2)
- BFAR (bifunctional apoptosis regulator)
- CSNK1A1 (casein kinase 1 alpha 1)
- WDR26 (WD repeat domain 26)
- DPY19L2P2 (DPY19L2 pseudogene 2)
- GOLPH3L (golgi phosphoprotein 3 like)
- KAZN (kazrin, periplakin interacting protein)
- HTRA1 (HtrA serine peptidase 1)
- ZNF232 (zinc finger protein 232)
- LINC00588 (long independently transcribed non-coding RNA 588)
- DNTTIP2 (deoxynucleotidyltransferase terminal interacting protein 2)
- HLF (HLF transcription factor, PAR bZIP family member)
- CBX8 (chromobox 8)
- EIF4B (eukaryotic translation initiation factor 4B)
- GNAS (GNAS complex locus)
- KIAA0753 (KIAA0753)
- CYP1A1 (cytochrome P450 family 1 subfamily A member 1)
